Organism: Homo sapiens
Source: Harmonizome dataset Carcinogenome Chemical Perturbation Carcinogenicity Signatures
Set type: small molecule perturbation
Association: gene-small molecule perturbation associations by differential expression of gene following small molecule perturbation
Measurement: gene expression by L1000 assay

Increased expression (67):
E2F2, ADGRE5, RRS1, CYCS, CCDC85B, VGLL4, GPATCH8, BLMH, IKBKE, HOXA10, AGL, UBQLN2, LCN2, ABHD4, CIAO3, GSTZ1, PPARG, STIMATE, ZNF589, NMU, HSPA1A, DYNLT3, IDE, JADE2, CLPX,
CARMIL1, DNAJB2, DYRK3, GPER1, FZD7, PMM2, COPS7A, CCL2, TATDN2, ALDOC, SERPINB1, KCTD11, PTK2, GATA2, KIF11, CXCR4, ZNF185, CHN1, NFATC4, DCHS2, SLC35A3, DKK2, GNA15, LPAR2, PARP11,
NLRX1, GTF3C5, CRCT1, KDM5A, LOC128966622, CBX4, DNASE1L2, BAD, PAX7, PPIC, TEX10, EZH2, PYGM, CLCN2, TFAP2A, BMAL2, CBX8

Decreased expression (43):
- FBXL12 (F-box and leucine rich repeat protein 12)
- OXA1L (OXA1L mitochondrial inner membrane insertase)
- ZNF586 (zinc finger protein 586)
- ADI1 (acireductone dioxygenase 1)
- TUBB6 (tubulin beta 6 class V)
- CDKN1B (cyclin dependent kinase inhibitor 1B)
- DNM1L (dynamin 1L)
- LAP3 (leucine aminopeptidase 3)
- SLC35F2 (solute carrier family 35 member F2)
- POLR2I (RNA polymerase II subunit I)
- LSM6 (LSM6 homolog, U6 small nuclear RNA and mRNA degradation associated)
- FASTKD5 (FASTK mitochondrial RNA regulator 5)
- CCNB1 (cyclin B1)
- CCDC86 (coiled-coil domain containing 86)
- CDC25B (cell division cycle 25B)
- IARS2 (isoleucyl-tRNA synthetase 2, mitochondrial)
- PPP2R5E (protein phosphatase 2 regulatory subunit B'epsilon)
- ANKRD10 (ankyrin repeat domain 10)
- HERPUD1 (homocysteine inducible ER protein with ubiquitin like domain 1)
- CCNB2 (cyclin B2)
- RHEB (Ras homolog, mTORC1 binding)
- TCERG1 (transcription elongation regulator 1)
- FGFR4 (fibroblast growth factor receptor 4)
- ITGB1BP1 (integrin subunit beta 1 binding protein 1)
- DSG2 (desmoglein 2)
- PPOX (protoporphyrinogen oxidase)
- HACD3 (3-hydroxyacyl-CoA dehydratase 3)
- WASHC4 (WASH complex subunit 4)
- CPNE3 (copine 3)
- FAH (fumarylacetoacetate hydrolase)
- GOLT1B (golgi transport 1B)
- PCNA (proliferating cell nuclear antigen)
- PECR (peroxisomal trans-2-enoyl-CoA reductase)
- GNAS (GNAS complex locus)
- DNAJA3 (DnaJ heat shock protein family (Hsp40) member A3)
- EIF5 (eukaryotic translation initiation factor 5)
- MYL9 (myosin light chain 9)
- FOS (Fos proto-oncogene, AP-1 transcription factor subunit)
- TBCB (tubulin folding cofactor B)
- YARS2 (tyrosyl-tRNA synthetase 2)
- TARBP1 (tRNA guanosine 2 -O-methyltransferase TARBP1)
- GLOD4 (glyoxalase domain containing 4)
- ACVR2A (activin A receptor type 2A)

Set: CRCGN010_HEPG2_24H:A15
hexachlorobenzene 0.5 um perturbation at 24 h in HEPG2 (Carcinogenome)
